Organism: Homo sapiens
Source: Enrichr library LINCS L1000 Chem Pert
Set type: genes differentially expressed after treatment with a drug or compound
Resource: https://clue.io/

Up-regulated or higher (72):
H2BC8, PPP1R14B, API5, PSMA7, BEX4, MTCL1, PLK1, SIKE1, ASGR2, NPHS1, OLFML2B, MICALL1, PROM1, RFX1, ITCH, RFPL2, OR7A5, MYC, CYLC1, LILRB3, PLXNA1, FMO2, FUBP1, EDN1, KCND3,
SNTB2, SSTR3, HTR3A, CLEC1B, ASAP3, GATA3, PLXDC1, DBP, ANO3, UCP3, ATP11B, CLOCK, TM4SF1, NRSN2, AHCYL2, TSSK2, CNOT8, NRTN, PRR7, AKAP13, CNOT3, DOCK6, GFRA3, DR1, GDI2,
ALDH9A1, EHD2, PGM1, APRT, LAMP2, GRM1, AICDA, ABR, ALDOA, TM9SF3, MAP2K2, ANAPC5, CKLF, ATP9A, CDC42, ALOX5AP, GAPDH, PAGR1, BMP15, LRRC15, PGGT1B, CYLD

Down-regulated or lower (64):
BTBD7 POLG2 ERBB2 CINP ASGR1 SH3BP5 CAND1 FGA DCUN1D4 TANK TNFRSF21 UTP25 ABCA2 ZNF91 ICOS DYNC2LI1 DPYD ARID1A ABCA5 CST6 CD40 GABBR1 C2CD2L GZMK ASIC3
CPA2 PTGDR DPF2 BCR AHNAK IFNA2 TIPARP CTSS IFRD2 ADK EYA3 CTDSP2 CDC14A ASB4 DVL2 ENPP1 DOCK9 CDKL3 ALMS1 HACD3 HNRNPA0 COX7C CHD3 C19orf53 PPP2R3C
EPHA7 ITGBL1 EPS8L2 CEACAM5 BICD1 BCL2L10 APOA1 ATRX LLPH ARHGEF7 TUBB6 SLC39A8 DNMT1 ATXN7L1

Gene set: CPC006 DV90 6H-6-diazo-5-oxo-l-norleucine-40.0
